Gene list: Bendamustine_MIA PaCa-2
Species: Homo sapiens
Database: Harmonizome dataset Tahoe Therapeutics Tahoe 100M Perturbation Atlas
Description: Bendamustine perturbation in MIA PaCa-2 cell line (Tahoe Therapeutics)
Set type: drug perturbation
Association: gene-drug perturbation associations by differential expression of gene following drug perturbation
Measurement: gene expression by RNA-seq

Increased expression (100):
HSP90AA1, HSPA5, HSP90AB1, POTEF, FTH1, NPM1, HSPD1, HNRNPA2B1, HNRNPH1, MATR3, YWHAG, YWHAE, WAC, NUP58, WDR43, KDM3A, FXR1, PCBP2, HMGB2, TOP2A, GARS1, SET, NAMPT, RAD23B, DHX15,
XPO1, HNRNPA1, ENO1, TOP1, RBM39, ERO1A, QKI, FAR1, DYRK1A, TFG, RPLP0, ADAM9, HNRNPA3, RNF145, ECT2, RBM25, HNRNPU, DHX9, OGA, PRKDC, HNRNPM, TFRC, MARCHF6, PER1, CRY1,
CALM2, CTNNA1, OLA1, PPP1R15A, UBQLN1, NCKAP1, PPP2R2A, CCT6A, ATP13A3, ARF6, WDR45B, PUM2, HNRNPD, PSMD14, USP9X, HBP1, CDC73, DNAJC5, PUM1, DDIT4, BCLAF1, EIF4A2, UBE2D3, SF3B1, NAP1L1,
PDIA6, ENAH, KPNA1, MEMO1, YWHAB, NUCKS1, CAMTA1, CHD1, RSRC2, TMSB4X, CTNNB1, CALR, HELZ, RPL35A, NEK7, EIF2S3, PRPF39, YWHAQ, RPL3, EIF4A1, IFRD1, CAPZA2, TPX2, ATP5F1B, WBP11

Decreased expression (100):
GAPDH, MT2A, PSD3, VIM, TM4SF1, TP63, TXNRD1, SCD, IMMP2L, SLC4A7, SRGAP1, SEMA3A, GBE1, CD44, TMSB10, RAI1, EHBP1, ASAP1, FMNL2, IGF2BP3, ANGPTL4, MACF1, SLC38A2, WWTR1, USP34,
ARHGAP5, NFAT5, RUNX1, KMT2E, CMIP, ZDHHC14, MT1E, ASAP2, ZMYND8, BCAR3, EGR1, PHLDA1, SERPINE1, LOXL2, PRKRIP1, HDAC9, YEATS2, MT1X, HMGA1, GCLM, JMJD1C, ANKRD12, GPRC5A, NPAS2, CSMD3,
RERE, DLG1, ERRFI1, HLA-B, CFAP299, EIF4G3, EXOC4, BPTF, AGAP1, PDE10A, FLNB, KDM4C, UACA, VMP1, RABGEF1, SERPINA3, DPYD, TFPI, PTPN12, ERC1, PYGL, AHNAK, SERPINB1, SMYD3, MAP1LC3B,
TSC22D1, EMP1, MBD5, ENO2, ZEB1, IFI6, DPYSL2, SMURF2, NAV2, SGK1, PTPRF, ESYT2, FBXO11, RAD51B, CAPRIN2, SIPA1L3, IL1RAPL1, ANTXR2, AKAP9, JUN, RPL37A, BNIP3L, RAPGEF6, PATJ, POM121C
